Gene list: BRD-K14414396
Species: Homo sapiens
Database: Harmonizome dataset LINCS L1000 CMAP Chemical Perturbation Consensus Signatures
Set type: small molecule perturbation
Association: gene-small molecule associations by differential expression of gene following small molecule perturbation
Measurement: gene expression by L1000 assay

Increased expression (250):
RFC2, STYXL1, TAPBPL, HEMK1, SIL1, TWF2, ZNF91, TSC22D1, MSRB2, MIPEP, EIPR1, ITGA8, PDE1B, G6PC2, PARN, PLA2G7, RAB36, SECTM1, CLXN, APOBEC3G, TSPOAP1, SORD, MR1, COPS6, ZKSCAN1,
TMEM121, CASP4, AGO4, LRRC23, ROM1, AARSD1, CCDC85B, VPS11, METRN, RFPL3, CFAP74, MB, DNPH1, MPI, LIAS, LGR5, CACNA1A, HOXC5, BSPRY, GNAL, ORAI3, ENTPD3, PPID, BARX1, CCN6,
CCR2, PYCR3, CTSS, PLAAT4, TMEM62, BECN1, FAM149A, CST7, USP14, NDUFAF3, HAAO, SFMBT1, PRCP, QRSL1, NCAPD2, HES1, JAK2, ZBBX, VPS35L, LRRC17, CD8A, EPM2A, TTC12, PIERCE1, OGFOD2,
DRAP1, TMC6, LYZ, DUSP4, TRIM16, CLEC10A, ABCG2, NFX1, LGI2, RFPL2, GPR162, POLR1E, TRHR, CD101, COLGALT2, NRXN1, KCNJ6, ABHD11, IFT140, CDCP1, PDIA2, IGF2BP1, CSTPP1, GRAMD4, CD96,
NAA80, CHRNB1, NME6, FKBP2, UNKL, DGLUCY, DIXDC1, SLC20A2, KCNAB1, FANCG, IQCK, RAB26, SPDEF, TMEM53, OARD1, FXYD3, PDE6B, IFT74, ZMYND10, MYL5, PDE9A, SEPTIN4, NKG7, CCS, HLA-A,
IL9R, DTNB, UNC5B, VWA5A, TBC1D9, MSMB, NFKBIE, SMARCD2, NIT1, NDRG3, CSF2RB, PACSIN3, AP3S2, ZNF652, NR2F1, CBY1, LTBR, ZFR2, SLC25A11, UBXN7, LRP2BP, SLC14A1, CAPN2, TBX2, MS4A5,
ARHGAP21, RSL1D1, PYCARD, MAK, DNAH7, TLE5, COX15, SLC25A13, ZNF506, CDH22, BRS3, GNPDA1, C6orf47, PIR, FHIT, ACTR3B, SIRAL2, LTF, MLPH, GEMIN7, TARS2, TMC7, EVA1B, CDK8, ZNF629,
CXCR3, ZNF280A, MCF2L, CFAP46, PPP1R26, ERAP2, RIPK4, GPR161, FAM66D, R3HCC1, CYB561D2, CCDC25, KHNYN, SEMA3F, SLC11A2, RAB27A, ASB13, MGST2, FCAR, ING4, KRT15, CPA3, EFEMP2, TSR2, LALBA,
ABHD14A, PARP3, SAP18, JHY, IFT88, PIGQ, A4GALT, FCER1A, LDB3, ACVR2B-AS1, EIF2D, CFAP45, ERBB4, ZNF768, PPP1R9A, PTCD1, FARP1, S100A8, EGFL7, NTHL1, AGBL2, RCC1L, LIPC, CCR5, MAGEF1,
GZMH, XPA, LDAF1, GZMB, SERPINB6, PKD2L1, THOP1, PLN, STK39, SLC35D2, ZAP70, TRPV6, DPM3, CHRNA2, CD38, SRBD1, CORO2A, PDE4A, WFDC1, PDS5B, SLC25A12, DOHH, TFF1, SIDT1, GTF3A

Decreased expression (201):
PEPD, RBM25, FMR1, CLDN14, PTPN21, PITPNB, DAZL, KPNA2, HELZ, HIF1A, MAPK1IP1L, ZNF550, FNTB, VDAC2, BCAT1, CUL3, SUSD6, MBIP, PRL, SS18L1, HNRNPAB, MARK3, BICRA, HACD2, CNIH4,
ZC3H14, FERMT2, GPC4, HLTF, CCDC6, AP5M1, GMNN, PRCC, TMX1, DICER1, SLC6A2, ATXN3, AREL1, CLCNKB, LGR4, XPO1, CDKN3, SEC14L1P1, ZDHHC17, KPNA4, ELOC, CDH2, BIRC5, HNRNPH3, CNOT6,
LYPLA1, PDPN, ATP1A1, MTERF4, BPNT2, MAP3K4, SIN3B, BCOR, ARMC9, PSMG1, SLC30A5, SYNE2, ALDH7A1, SUPT16H, ACBD3, TMEFF1, MON1B, FAM193B, VAMP7, PNMA1, SF3B1, VCPKMT, KMT2B, RAB5A, SOX3,
CARM1, RHCG, TDG, RNF138, CLINT1, ARHGEF11, FBLN5, CDK1, DDX25, DCAF4, DIAPH1, SNRPG, H2BC12, DNMT3B, PPP2R1A, DAAM1, NUP62, SAR1B, OPN1SW, MAB21L2, ATP6V1A, SDC2, DUSP21, ZNF335, PANK3,
ATG4B, OXTR, SF3B4, NR6A1, NBEAL2, FBXO5, SLC25A46, ASPM, DDX39A, NUDT21, PPA1, UBA2, ITSN1, SNRPB2, PIP4K2B, CCT5, CEP85, ZNF410, TRAF1, MAGEA11, CBL, TERF1, RPL23AP32, VPS4B, SPTSSA,
CDV3, UBE2V2, CSE1L, SAP30L, RALGAPA1, NCK2, DMRT1, VBP1, ZCCHC14, SEC14L4, MEX3C, ADRA2A, TPX2, TAF4, MGAT1, TM2D3, RASA1, GPC1, MECP2, PCDHB12, PNN, IL6ST, DPYSL2, ZNF354A, ACTR10,
FBXW2, CGGBP1, PLAG1, NEK7, TMEM168, DCLRE1B, HPSE, MBTPS1, GDI1, SEH1L, AASS, RB1CC1, MAGEA4, USP32P2, TNXB, ZXDB, NHS, TEX15, RDH11, ABTB2, ZNF23, G3BP1, ACTL6A, CHSY1, THBS1,
PTPN14, DENR, AZIN1, UBE2D1, TIMP2, GUCA1A, CEP15, CDH16, CENPA, FAM30A, SKA1, ENY2, FANCL, RAB2A, MAP3K9, DMXL1, ZDHHC7, VGLL3, CACNA2D1, HMG20A, PSEN1, PCDHGC3, VPS13A, IFNA2, C1orf159,
CNIH1
